Argonaute Phosphorylation Microrna-Mediated Polya GSE89940 3
Homo sapiens, Enrichr library RNAseq Automatic GEO Signatures Human

Study: GSE89940
Set type: genes differentially expressed between conditions of a GEO RNA-seq study

Up-regulated or higher (250):
A4GALT, ACTN4, ADAMTS17, AHR, APBB2, APOBEC3B, APOBEC3C, APOBEC3D, APOBEC3F, APOBEC3H, ARHGEF38, ARNT2, ATP11C, AXIN2, B4GALT5, BCAM, BIK, BMP7, BP-21264C1.1, BPIFB1, BTBD3, CAPN6, CCDC82, CDX2, CEACAM1,
CENATAC, CMTM6, COL16A1, COL9A3, CPLX2, CRISPLD2, CSMD3, CSRP2, CTDSPL, CTSB, CTSO, CUEDC1, CXCL8, DCAF8L2, DCUN1D3, DDAH2, DNAH3, DNM3, DOCK4, DSC2, DTX4, EFNB1, EFR3B, EHF, ELF1,
ENAM, ENTREP2, EPB41L4A, EPSTI1, ERBB4, ERVK3-1, ETV6, EXPH5, FAT1, FGF18, FGF19, FGF9, FNBP1L, FOLR1, FOSL2, FRY, GAB2, GATA2, GDF15, GGH, GJB1, GLCE, GNPDA1, GPC1, GRAMD2B,
GRIK2, HEATR5A, HEPHL1, HES2, HEY2, HLA-DRA, HLA-DRB1, HMCN1, HOXB9, IFRD1, IGF2R, INPP5D, KATNIP, KIAA1217, KLF13, KLF5, KRT23, KRT5, KRT74, LRCH1, LRRC49, LY6G6D, LYPLAL1, LYRM1, LZTS1,
MAGED2, MAML2, MAP1B, MBNL3, MDM2, MEIS2, MELTF, MIMS2, MLEC, MMP14, MORC4, MPIG6B, MPZL1, MR1, MRAS, MSI2, MSX1, MYL12A, MYO15B, MYO1B, NATD1, NAV3, NCOA7, NEBL, NECTIN4,
NEURL1B, NFE2L1, NHSL1, NQO1, NR4A3, NRG1, OTUB2, PAAF1, PABIR1, PADI2, PARM1, PATJ, PDE4D, PDE5A, PHLPP1, PIK3R1, PLCG1, PLEKHB1, PLPP3, PLXNB1, PMP22, POF1B, POR, PPFIBP1, PRAG1,
PRF1, PRKAA2, PRRX1, PSD3, PTAFR, PTCH1, PTCHD4, PTPN22, PTTG1IP, PXDN, RASSF2, RCAN2, RCN1, RCN1P2, REP15, RNF125, ROCK2, RP1-37E16.12, RP11-241F15.1, RP11-611O2.3, RP4-742C19.12, RUNX2, S100A11, SCN2A, SECTM1,
SERPINB1, SERPINF1, SERPINF2, SGK1, SGPL1, SIK2, SLC2A1, SLC2A8, SLC30A10, SLC44A5, SLC52A3, SLC5A1, SLC7A6, SLC7A7, SMAD7, SMPDL3B, SNTB1, SNX18P12, SNX18P26, SNX18P3, SOCS6, SORBS1, SOX13, SOX9, SP5,
SPATA13, SPTLC3, SPTSSB, SSR3, STX3, SULF2, SULT2B1, SYK, SYT1, SYTL2, TBC1D9, TBX3, TCF12, TCF7, TCN1, TGFB2, TGIF1, TGOLN2, THSD4, TINCR, TIPARP, TMX4, TNFRSF10B, TNFSF15, TNFSF9,
TNNI2, TNS4, TOR1AIP2, TP53INP1, TRIB1, TSPAN13, TTYH3, TUBA1A, UNC5B, USH1C, UTRN, VEZF1, VIL1, WWC3, WWP1, XBP1, YAP1, ZFP36L1, ZMAT3, ZNF114, ZNF33A, ZNF385A, ZNF532, ZNF84, ZNRF3

Down-regulated or lower (250):
AC013461.1, ACACA, ACO2, ACOXL, ACSL1, ACSL3, ADCY3, ADGRF1, ADSS2, AKAP12, ANKRD29, ANXA10, AP3S1, ARFIP2, ARHGAP26, ARHGAP29, ARL14EPL, ASL, ASPH, ATF6B, ATG12, ATP5F1A, ATP5F1B, ATP5MC1, ATP5MC2,
ATP5ME, ATP5PO, AXL, B4GALT2, BCL7C, C1orf226, C6orf141, CA11, CALHM2, CAMKK1, CCNB1, CD44, CD47, CD68, CDC42EP4, CDKN2A, CHD3, CHID1, CHST7, CMB9-22P13.1, COPS7A, COPZ1, COX15, COX8A, CPOX,
CTDSP1, CUTA, CUTC, CXXC4, CYB5B, CYC1, CYP51A1, DAZAP1, DBP, DCAF8, DDT, DDX60, DDX60L, DEPDC1, DHCR24, DHCR7, DNAJA3, DNMBP, DPEP1, DRD1, DSE, DYNC2I2, ECSIT, EEF2KMT, EHBP1,
EIF2D, ELOVL6, EML1, ENC1, ENTR1, ERI1, EXO5, FADS1, FAM3C, FAM81A, FASN, FDFT1, FOXD1, FYTTD1, G6PD, GADD45GIP1, GAMT, GCAT, GEMIN4, GJB2, GJC1, GPX4, GRB7, GTPBP6, HABP4,
HERC3, HMGA2, HMGCR, HMGCS1, HNF1B, HOXD8, HS3ST1, HSPB1, HTR7, IARS2, IDI1, IMPDH1, INSIG1, INTS10, IRF2BPL, IRS1, JMJD8, JUNB, JUND, KIF22, KIFC3, KLHDC3, KLHL13, KSR2, LINC03040,
LIPG, LIX1L, LONRF1, LRBA, LSM4, LSS, MACROD1, MAGI3, MALL, MAP4, MAPK8IP2, MBNL1, MCM5, METRN, MFHAS1, MID1IP1, MIMS1, MMUT, MPC1, MRPL24, MSMO1, MTCL1, MVD, MVK, NADK,
NAT16, NCAPD3, NDUFAF3, NDUFS2, NDUFS7, NELFB, NFIA, NFS1, NIPSNAP1, NME3, NMT2, NR2F1, NT5E, NTHL1, NUDT16, NUDT3, OMA1, OSBPL1A, OXCT1, PABIR2, PACS1, PALLD, PCSK9, PCYT2, PDE4A,
PDHB, PEG10, PGP, PHF19, PHLDA2, PITPNM1, PKN1, PLCB3, PLEKHG4, POC1A, POLD2, PPP2R1A, PPP2R5A, PPP6R2, PRICKLE4, PRKAR2B, PTDSS1, PXK, RAB26, RAMP1, RASA3, RBCK1, RDX, RECQL4, RFFL,
RNMT, RP11-1223D19.2, RPS10-NUDT3, RPS6KA5, RPS6KB2, SAT1, SATB2, SBNO2, SCD, SDHB, SERF2, SLC25A1, SLC25A22, SLC29A2, SLC2A12, SLC45A1, SMARCD2, SMS, SPATS2, SPIRE1, SPOCK3, SQLE, SREBF1, SREBF2, SRM,
STARD4, STOML2, SUCLG2, SUMF2, SYNE4, TAB2, TLL1, TMEM101, TMEM158, TNFRSF18, TNFSF18, TPI1, TRIP13, TRNP1, TUBG1, TUBGCP3, UBA2, UCP2, UNG, UQCRC2, VGF, ZC3H3, ZNF395, ZNF467, ZNF512B
